4-hydroxytamoxifen Embrionic stem cells 0.1 uM 0 hrs GSE84953
Mus musculus, Enrichr library RNA-Seq Disease Gene and Drug Signatures from GEO

Study: GSE84953
Set type: genes differentially expressed between conditions of a GEO RNA-seq study
Resource: http://www.ncbi.nlm.nih.gov/geo/

Up-regulated or higher (496):
Abcb1b, Abcf2, Abhd4, AC149090, Acad11, Acly, Actb, Actg1, Actn4, Adrm1, Adsl, Afg2a, Ahctf1, Ahnak, AI314180, Alad, Ankhd1, Ankrd17, Anln, Anxa7, Ap3d1, Apaf1, Apex1, Aqr, Arcn1,
Arfgef2, Arhgef1, Ass1, Atad2, Atad3a, Atg2a, Atp2a2, Atp9a, Atxn10, Atxn2, Atxn2l, AU015836, Baiap2, BC030867, Bclaf1, Bex1, Bex3, Bms1, Brd8, Brix1, Brwd1, Btaf1, Btg2, Bub1b, Cad,
Cald1, Calr, Camsap3, Canx, Cap1, Caprin1, Capzb, Casc3, Ccna2, Ccnb1, Ccnf, Ccng1, Cct2, Cct3, Cct4, Cct5, Cct7, Cct8, Cd81, Cdc20, Cdc23, Cdc42bpg, Cdc5l, Cdca8, Cdk11b,
Cdt1, Cenpe, Cenpf, Cenpt, Cep170b, Chd1, Chd4, Cherp, Ckap2, Ckap5, Ckb, Cltc, Cnot2, Col18a1, Copa, Copb2, Coro1c, Cpne1, Ctc1, Ctnna1, Ctnnal1, Ctnnb1, Ctps1, Ctr9, Ctsd,
Cul4b, Cwc22, Dab2ip, Dars1, Dcaf4, Dctn1, Ddb1, Ddit4, Ddx10, Ddx21, Ddx27, Ddx56, Dgka, Dhx16, Dhx38, Dlg5, Dlgap5, Dnaja1, Dnajc2, Dnm2, Dnttip2, Dpf2, Drosha, Dvl2, Ect2,
Edc4, Eef1b2, Eftud2, Ehd1, Eif2b4, Eif2b5, Eif2s1, Eif3a, Eif3b, Eif3d, Eif3g, Eif4a-ps4, Eif4a2, Eif4a3, Eif4b, Eif4h, Eif5b, Elp2, Elp3, Eng, Epb41l2, Eprs1, Esco2, Espl1, Etl4,
Ewsr1, Exoc4, Ezr, Fabp3, Faf1, Washc2, Fasn, Fat1, Fdft1, Fem1b, Fignl1, Fkbp4, Flnb, Foxo3, Fpgs, Fth1, Ftsj3, Fxr1, Tbrg1, Gaa, Ganab, Gart, Gcn1, Gemin5, Gigyf2,
Glud1, Kpna2rt, Atp6-ps, Gm12715, Gm28661, Gnl2, Gnl3, Gorasp2, Gpx3, Gpx4, Grn, Gtf2e1, Gtf2f1, Gtf2i, Gtf3c1, Gtpbp4, Gtse1, H3f3b, Hat1, Hdac6, Hdgf, Hdgfl2, Hdlbp, Heatr1, Hectd1,
Hells, Helz, Hip1, Hmmr, Hmox1, Hnrnpf, Hnrnpl, Hsp90b1, Hspa5, Hspa9, Hspb1, Hspg2, Igf2r, Immt, Impdh2, Incenp, Inpp5d, Inppl1, Ints3, Iqgap1, Itga3, Jmjd6, Jup, Kansl1, Kat7,
Kdm1a, Kdm5b, Kif11, Kif18b, Kif20a, Kifc1, Kit, Klhl26, Kpnb1, Lama5, Lamp1, Las1l, Lasp1, Ldhb, Leo1, Limk2, Llgl2, Lrp1, Lrrc59, Lrrfip1, Maged1, Man2b1, Map2k1, Map4, Map4k4,
Mcam, Mcl1, Mcm2, Mcm3, Mcm3ap, Mcm4, Mcm5, Mcm6, Mcm7, Mdm2, Mdm4, Med17, Mfge8, Midn, Morf4l2, Mphosph8, Msh6, mt-Co1, mt-Co2, Mt1, Mt2, Mta2, Mthfd1, Mvp, Mybbp1a,
Myh9, Myo18a, Myo1e, Myof, Nasp, Ncapd2, Nefh, Nmt1, Nmt2, Nol11, Nol6, Nolc1, Nomo1, Nop14, Nop2, Nop53, Notch3, Npm1, Nsfl1c, Nub1, Nudc, Numa1, Nup160, Nup188, Nup93,
Nup98, Odf2, Ogdhl, Orc1, P4hb, Pa2g4, Pacsin2, Pcbp1, Pcbp2, Pcm1, Pcnt, Pdcd11, Pdcd6ip, Pdia3, Pdia6, Pecam1, Peg10, Perp, Pes1, Phf3, Pkp2, Plcb3, Plcg1, Plec, Plekhg1,
Plk2, Plod2, Pltp, Plxna1, Pmm1, Pnkd, Poldip3, Polr1a, Polr1c, Polr2a, Polr2b, Ppan, Ppig, Ppm1d, Pprc1, Prc1, Prkar1a, Prmt5, Prmt7, Prpf19, Prpf38a, Prpf40a, Prpf6, Prpf8, Prpsap1,
Prrc2c, Psmc3, Psmc5, Psmd12, Psmd2, Psmd4, Psme4, Psrc1, Ptbp1, Ptk7, Ptp4a3, Ptpn14, Ptpn23, Puf60, Qrich1, Rabgap1, Rad50, Rai14, Rars1, Rbbp7, Rbck1, Rbm17, Rbm38, Rcor2, Rdx,
Rlf, Rlim, Rrp12, Rsl1d1, Ruvbl2, Safb, Sart1, Sdc4, Sec23b, Sec24b, Sec31a, Serbp1, Serinc3, Serpine2, Sf3a1, Sf3b2, Sf3b3, Sfn, Sfr1, Sgo2a, Sin3a, Slc25a3, Slc25a4, Slc2a1, Slc2a3,
Slc38a4, Slc4a11, Smarca5, Smc3, Smu1, Snap47, Snd1, Snrnp200, Snx5, Sohlh2, Sord, Sparc, Sptan1, Sptbn2, Sqstm1, Srebf1, Srgap2, Srp68, Srp72, Srrm1, Srrm2, Srsf1, Srsf11, St14, Stip1,
Stt3a, Supt16, Supt5, Supt6, Sympk, Tacc2, Tagln2, Tanc1, Tax1bp1, Tcf7, Tex10, Tfap2c, Tfcp2l1, Thrap3, Tjp1, Tjp2, Tkt, Tmem131, Tmem72, Tmtc3, Tnks2, Tnpo2, Top3b, Tox4, Trp53,
Tpr, Trip12, Trp53bp1, Trp53inp1, Tubb3, Tubb4b, Tubb6, Tut4, U2surp, Ubap2, Ubap2l, Ubb, Ubc, Ube2o, Ube2z, Ube4b, Ubqln1, Ubxn1, Ubxn4, Umps, Uqcrc1, Urb1, Usp19, Utf1, Utp18,
Utp20, Vcl, Vcp, Vim, Wdr35, Wdr36, Wdr43, Wdtc1, Wnk1, Xab2, Xpo1, Xrcc1, Xrn2, Ywhag, Zc3h14, Zc3h18, Zc3hc1, Zfp365, Zmynd8, Zwilch, Zwint

Down-regulated or lower (497):
Rps14, Nanog, Nid2, Rpl8, Eif4g2, mt-Co3, Hsd17b14, Pabpc4, Notum, Rps13, Parp1, Anapc5, Cyb5r1, Rps29, Rpl11, Kat2b, Spry4, Naca, Gm15459, Zfp740, Uba52rt, Elovl6, Srpra, Dnmt3b, Sms,
Rps26, Ldlr, Setx, Rpl30, Kmt2c, Skil, Rpl10a, Zfp981, Sox2, Calm3, Alg13, Nop58, Rpl27a, Usp28, Tnpo1, Tle4, Resf1, Rplp0, Nr5a2, Tuba1a, Ipo5, Pdap1, Nsd1, Cnbp, Rps20,
Lrp2, Zdbf2, Eif4a1, Txnip, Nras, Pdzd4, Ccnd1, Bltp2, Eif2s3x, GM20390, Ppm1b, Rps21, Smc1a, Gm21092, Prrc2a, Jarid2, Lamc1, Hnrnpa3, Rps23, Nr0b1, Hnrnpa0, H2az1, Nus1, Cripto, Upp1,
Rps7, Kdm2a, Adam23, mt-Nd5, Il6st, R3hdm1, Ivns1abp, Rps25, Fbxo15, Syncrip, Bzw2, Emb, Srsf7, Rps9, Rpl38, Slc20a1, Tdrd12, Pfkl, Ncor1, Slc7a5, Prdx1, Pebp1, Slc3a2, Pcyt1b, Etv5,
Bpnt2, Pgk1, Mapk1ip1l, Rex2, Mov10, Gm4631, Slc25a36, Epas1, Tet1, Pcbp4, Slc38a2, Bptf, Azin1, Sephs2, Ago2, Gm10359, Lefty1, Rpl14, Rpl10, Nucleolin, Zfp988, Chchd2, Zfp600, Tmeff1, Ube2d3,
Scd2, Mafg, Sumo1, Phf21a, Pitpnc1, Mga, Adarb2, Hmgn1, Ppia, Rpl35a, Mbtps1, Arhgap11a, Arrdc3, Pim3, Gm9531, Ybx3, Actr2, Erdr1x, Rpl15, Gm9794, Slc39a10, Sinhcaf, Kif5b, Zfp992, Taldo1,
Zfp984, Smg1, Trh, Knop1, Adam19, Atp5f1b, Tomm20, L3mbtl2, Spred1, Enpp3, Anp32e, Rps6, Mat2a, Mtf2, Zfp292, Tns3, Ran, Atxn7l3, Klf13, Hmgb1, Atp5f1a, Dlc1, Dppa5a, Rps16, Rps5,
Rps3, Mycn, Hnrnpa2b1, Lin28a, Rps27a, Uck2, Trim71, Zfp141, Yes1, Top2a, L1td1, Hnrnpd, Spry2, Nap1l1, Nf2, Epha2, Nufip2, Ssr3, Ldha, Maz, Slc7a1, Agrn, Mars1, Arl6ip1, Jam2,
Gm8730, Ppp2r2d, Mrfap1, Epha4, Rpl17, Rps6kb1, Rpl14-ps1, Zic2, Rpl37a, Myef2, Kdm3a, Zfp534, Csrp2, Atp5mg, Cmtm4, Rest, Arhgdia, Bcat1, Rpl23, Gm8935, Kdm4c, Mpdu1, Ubr7, Cmah, Csnk2a1,
Adgrl1, Aars1, Mkrn1, Gm7336, Gm10182, Rps27a-ps3, Rybp, Rps18, Eif5a, Tdh, Ctdsp2, Tmsb10, Hcfc1, Rps24, Wdr82, Rps8, Atf4, Zfp518b, Slc25a5, Pten, Cep55, Gnai2, Cd59b, Cggbp1, Aff4,
Zfp462, Twf2, Rpl13a, Sall1, Rps2-ps10, Rpl36a, Ppp1r15b, Grip2, Zfp42, Gm15500, Cdk2ap1, Mif, Slc38a10, Tuba1b, Dcp2, Rack1, Mrpl12, Rpl27, Zfp57, Dhcr24, Erh, Gapdh, Slc20a2, Nme2, Spp1,
Gpbp1, H3f3a, Zmym1, Sqle, Foxo4, Slc6a6, Nfe2l1, GM13225, Ccnt2, Slc38a1, Fkbp1a, Rbpj, mt-Nd1, Ftl1, Hmgb2, Tet2, Rarg, Ube2s, Rpl3, Tuba4a, Vdac1, Tbc1d13, Ddx6, Cnot6, Atp13a3,
Esrrb, Seh1l, Stmn1, Gpbp1l1, Selenot, Chchd10, Srebf2, Rpl39, Mbtd1, Mllt6, Ubtf, Rps10, Zic3, Zic5, Polr2m, Cbx1, Eno1b, Stk38, H2ax, Tnrc6c, Phf20, Rps4x, Arid1a, Cbx5, Tyro3,
Nedd4, Rpsa, Tpt1, Rps12-ps3, Dido1, Tmsb4x, Trim2, Klf2, Mtdh, Fus, Adipor1, Rpl9, Tuba1c, Nopchap1, Psat1, Lifr, Socs2, Myrf, Rpl22, Pabpc1, Cfl1, Epop, Glg1, Aplp2, Ddx3x,
Gm28438, Sod1, Map1b, Rpl41, Ina, Anp32a, Mtss1, Rpl35rt, Ifitm1, Rps19, Nampt, Rbpms2, Pfn1, Egr1, Pou5f1, Gm12671, Dek, Dock5, Hint1, Hk2, Rps15a, Cdk4, Fgf4, Tubb2b, Ilrun,
Gm10275, Tlk1, Rpl23a-ps3, Rpl23a, Nucks1, Ier2, Rcc2, Eif1a, Lgr4, Uba52, Mbd3, Oaz1, Atf1, Dhx9, Huwe1, Ttc39b, Ankrd11, Anp32b, Bend3, Ybx1, Taf5l, Phc1, Fn1, Manba, Gabpa, Lmnb1,
Rpl24, Hmga1b, Glul, Rpl3-ps1, Gpa33, Fzd7, G3bp2, Eef1a1, Pgam1, Bicral, Stmn2, Pou2f1, Mapk6, Rpl35, Zfp986, Eno1, Larp1, Zfp106, Cox6a1, Zfp980, Ppp1r14b, Nhp2, Snrpn, Rpl32, Bzw1,
Sulf1, Eif1, Zfp987, Rpl4, Mdk, Hdac1, Rpl12, Basp1, Sumo2, Hspa8, Sars1, Zfp280b, Hmgn2, Dnmt3l, Spop, Rpl6, Srsf2, Peg3, Bcat2, Clcn3, Atp5f1c, Pip4k2b, Rps2, Slc7a3, Rmnd5a,
mt-Cytb, Rpl31, Rps28, Cnot1, Ing5, Rps17, Cnot3, Zfp985, Kmt5a, Ptma, Rad23b, Zfp568, Nacc1, Foxp1, Pdk1, Senp3, Ptch1, Nme1, Zfp978, Cbx7, Tra2a, Enah, Rplp2, Insig1, Sod2,
Hnrnph1, Set, Sgk1, Rplp1, Fzd5, Purb, Rpsa-ps10, Rpl13, Rpl5, Srsf3, Zfp936, Enox1, Sumo3, Kmt2d, Nphs1, Zfp532, Cobl, Myo10, E2f4, Klf4, Zfp979
